GSE48812 3 V 10 SULFORAPHANE HUMAN
Homo sapiens, Enrichr library RummaGEO DrugPerturbations 2025

Study: GSE48812
Set type: genes differentially expressed after treatment with a drug or compound
Resource: https://rummageo.com/

Up-regulated or higher (615):
SFMBT2, OAS3, SLIT2, UHRF1, ABHD10, PIK3C2B, NUSAP1, MOK, BIN1, ZFHX4, TRIM69, MYPN, CAMK2G, H2AC6, ZNF672, CAPN5, MSMP, PARP1, CD320, AVPR1B, LRRC38, BIRC5, EPDR1, KIF5C, POLR3C,
CLDN14, INHBB, MSH2, DHDDS, BACE1, METTL13, ANXA7, HOXA13, PGBD1, DIP2C, PXMP2, GRPR, PRC1, PALM3, PIMREG, MKRN2, POGK, LRRK1, KIAA1549, SKA3, FSTL1, TSPAN15, ZFTRAF1, IQSEC1, POLR3K,
RAD54L, PRKCA, SLC35B1, TMX2, SUMO2, ZNF584, ADPRHL1, ADAMTSL3, CTHRC1, GALNT15, CYFIP2, CCNB1, NUP210, CCNB2, CDK11B, TMEM9, MPRIP, TRMT61A, RBPMS2, ADGRL1, KIFC1, DLX1, PCNT, HMGN2, WNK4,
TMEM254, ITPR1, LRRC8E, RRP9, FLNC, IGFBP4, CKS1B, SAPCD2, SLC29A1, POFUT1, DPF3, RNASEH2C, PRADC1, WNT10B, CDH2, PEG10, CKAP5, FUT8, LRRC59, E2F1, SYNJ2, TMX1, NIPA1, KHDRBS3, PCDHA5,
TFF2, TMEM209, RBP4, PABPC1, FMN2, FZD8, ST3GAL1, SRGN, FGFR4, NOX5, PIP4K2A, IGFBP5, STEEP1, DTNA, CLPB, ACOXL, KRI1, LSG1, KIF18B, ADAMTS16, EPB41L1, SYNM, MCM3, MED30, RPS6KL1,
TLCD4, USP54, PPP2R5E, UNC13D, AZIN1, ARHGAP39, JRK, GBX2, P4HA1, GNA12, H2AZ2, POLD3, ZNF473, GDPD5, PSMA3, HHLA1, FBN2, KLF10, TIMP2, DDX27, RNF114, PTPRS, PAX6, SGO1, ESM1,
MRPS30, GATC, NIF3L1, TICRR, FGFR1, GATA2, EPHA5, TACC1, ZNF469, KDELR3, NEFL, CGRRF1, C2CD2L, NCAPG2, KDELR2, TRIM58, IQCJ, CREM, SUPV3L1, THEM6, RTN3, NUP85, LPCAT1, QTRT2, ABCD1,
SIDT1, FOXM1, GRAMD1B, PYDC1, CFH, GREB1L, COL2A1, PRSS3, NRP1, CDC25A, PFKFB2, STIP1, LTBP1, DHH, SHCBP1, PPM1H, KIF20A, UBR7, PLCE1, ZNF175, FBN1, GTSE1, NSF, TRAIP, NCAPD3,
TMEM200C, CLCF1, GPRC5C, LDLR, LIN9, ARIH2, B4GALNT1, NGEF, TATDN2, TAF4, PCDHB3, RFC5, RRM2, FLOT1, PAIP2B, BHLHE41, THOC3, MAP3K14, PBK, MTHFD1, NDST2, KPNB1, KANTR, CASP2, KRT81,
PODXL, DGKD, FBXO34, VCL, TBX2, TCF15, CBX2, TNPO3, WT1, PKN1, FZD4, TPX2, HOXC13, RAD18, ZNF365, SEC24C, C1orf174, PCDH20, TTC7B, ZNF496, DCAF4, COA1, APBB1, MKI67, EIF4EBP2,
KAT6B, FERMT2, ICMT, TMEM109, VTI1B, RBBP5, ACOX1, AGO2, MACIR, POLR1B, TNNT1, RSAD1, PSEN1, DCAF5, UBE2G2, KIF2C, GPR39, B4GALT3, RACGAP1, CEP85, PTPRM, NBPF1, COL6A2, TMEM101, MIS18A,
HOXA10, TGFB2, MKKS, MANEAL, L3HYPDH, TGFB3, U2AF1, NR2F1, MAP1B, ABLIM3, HJURP, LMF1, EGF, SSTR5, ADAMTS20, GRB10, ECD, CDC25C, BOD1, SERTAD2, RPE65, PIGC, COQ8A, LMO7, GTPBP3,
PCDHGB5, EN1, PSRC1, ANKRD1, CPNE1, KCNAB2, NREP, C2CD2, ACACB, SEPTIN6, PLD6, SPTSSB, WNT9A, DNAJC9, TFF1, RELN, TOP3A, COL6A1, NES, TSPYL5, SLCO4A1, NAV2, ESPL1, DNMT1, HSPA9,
CCNF, CASKIN2, HIPK2, SCML2, POC1B-GALNT4, DPP4, MRPL21, DTL, OGG1, SLC1A1, STK38, ALDH3B1, SMAP2, WEE1, STIL, TOX4, ZNF623, AFAP1, RIMKLA, CLCN4, PLK1, PLEKHA6, PTK6, HMGB2, MYH14,
SMKR1, MYBL2, ENPP4, MATN2, COL5A2, ARHGAP28, NPRL2, SLC41A2, NHERF2, PKIA, MAP4K2, TMEM106C, SLC25A19, KRT80, LAMA4, AP3M1, TRIM25, IPO5, SCCPDH, AKAP1, PLPP3, CDH11, STC2, IMPDH2, SLC39A9,
PLEKHA7, CENPO, GPR156, RRP1B, PTPDC1, IQGAP3, EEPD1, BZW2, PRSS35, CCDC86, MARCKSL1, ERH, SH3RF3, ANXA6, NCAPH, ADAM19, ADO, PSPC1, GPRC5B, GAB2, DKK1, KHK, DENND5A, C2CD3, PPP1CC,
AURKA, GFPT2, DERL1, TPD52, PPP1R9A, PPARG, FOXA1, SLC35F2, TEX2, DLG5, CHCHD3, SAR1A, TBL1X, CISD1, LMNB1, GPD1L, UBE2QL1, APOOL, NDUFAB1, FMNL3, ENO2, MCM6, KCTD7, POLE2, ARMC7,
BUB1B, EDIL3, FEN1, PCBD1, ZMIZ1, P4HTM, GINS3, EZH2, TROAP, NEK2, PPP3CB, ZNF778, GALK1, PAICS, CPE, TMTC1, DIO3, TEAD2, SNTA1, UBTF, CSTF2T, TYRO3, NDC1, KCNMA1, PPARGC1B,
TNFAIP2, ENDOV, RNASE3, PSEN2, EPB41L3, AIF1L, CERS4, PHB1, DENND2A, RTKN2, FZD2, CCND1, CPT1C, LTO1, PRR11, UCP2, TYMS, EML1, RHOF, HOXB13, TCF19, CENPX, ADAMTS15, MYLK, CHAF1B,
ITGBL1, SPAG5, ZNF248, ARL4A, SCN8A, RHOBTB3, GPHN, DDAH1, CENPI, PRDX5, CAMK1, PAPSS2, MRTO4, SLC25A15, MTCL2, CENPA, CDC20, TXNRD1, ZWINT, FAM216A, ZNF107, PDHA1, RASSF1, STARD9, PWP1,
ASXL1, CHN1, LPIN2, PRPF3, WSCD1, EFR3B, TRIP13, MCOLN1, MIMS1, UBE2D4, HID1, ZNF530, TNFRSF11A, MEX3A, MLPH, IL7R, ELAVL2, SYTL2, DDX39A, TRMU, USP13, PTDSS1, C8orf33, CDCA2, NME1,
ARHGAP11B, FAM20C, ZNF804A, TAF7L, ERICH5, SLC25A21, CFL2, CCNY, PATZ1, FTSJ3, KIF4A, NPEPPS, H2BC11, GOSR2, PLAAT3, CHPT1, DBF4B, RAD54B, TIMM44, EME1, EEIG2, POLR3A, ATP6V0E2, SLFN13, EIF2S1,
PTGER2, B3GALNT1, ID2, DOCK10, RNASEH2A, SP5, PPIF, CDCA8, CNTNAP1, TTLL11, SIM2, ALDH1A3, RBBP4, CLDN4, CDCA5, ABI3BP, ABHD6, CDC25B, CDCA3, KNSTRN, LRRC20, ATOH8, SYT16, LOXL1, SLC35F3,
CALB1, RAD51C, CHKA, TMPRSS15, HYLS1, RECQL4, ADAM12, CDK1, UBE2C, TRPM2, HPCAL1, POGLUT3, MLEC, SCAMP5, DSN1, TONSL, CENPL, GSDMD, ZCCHC24, BUB1, CDKN3, LGR5, BUD13, RAMP1, SAMHD1,
DONSON, WDR62, CABLES2, CDON, ZFYVE26, SNPH, ABI2, RPP40, GDF11, TMPRSS4, DAGLA, COLGALT2, LSM12, ASF1B, LSM11

Down-regulated or lower (736):
ABAT, ABHD17C, ABHD4, ABI1, ABLIM1, ABRACL, ACACA, ACER2, ACKR3, ACTR1B, ADAM17, ADAM28, ADAMTS1, ADD1, ADGRF4, ADGRG1, ADH5, ADIPOR2, AFAP1L2, AFDN, AFF1, AHNAK, AHNAK2, AKR1B1, AKR1B10,
AKR1C1, ALDH3A2, ALS2CL, AMIGO2, AMOTL1, AMOTL2, ANO4, ANO6, ANXA2, ANXA4, ANXA8L1, AP1G1, AP1G2, AP1M2, AP2B1, APBB2, APOL2, APTX, AQP3, AREG, ARHGAP25, ARHGDIB, ARHGEF2, ARHGEF3, ARHGEF40,
ARL15, ARL3, ARL4C, ARMCX1, ARMCX2, ARPC2, ARPC5, ASAP2, ATOSB, ATP10D, ATP2B4, ATP5F1C, ATP6V0A1, ATP6V1B2, ATP6V1G1, ATP6V1H, ATRN, AVPI1, B4GALNT3, B4GALT1, BABAM2, BAIAP2L1, BBS2, BCL10, BDKRB2,
BECN1, BICDL1, BLACAT1, BMP2, BNC1, BTG2, C14orf132, C1orf116, C1orf21, C1RL, C6orf132, CA10, CA12, CALCOCO1, CAP1, CAPNS2, CARD16, CASP4, CAV1, CAVIN3, CBX6, CCDC120, CCDC24, CCL20, CCN2,
CCN6, CCND2, CCNG2, CCNI, CD24, CD274, CD44, CD59, CD82, CD9, CDC50B, CDH13, CDH15, CDH4, CDHR1, CDIP1, CDKN2B, CDPF1, CEACAM1, CELSR2, CEMIP2, CES2, CFAP251, CFAP57, CHMP1B,
CHRNB1, CHST15, CKMT1A, CLASP1, CLDN1, CLDN7, CLMN, CLN8, CLSTN1, CMIP, CMTM4, CNDP2, COL12A1, COL16A1, COL17A1, COL22A1, COL4A1, COL4A6, COL7A1, COL8A1, COMT, COPG2, CORIN, CORO1A, CORO2A,
CPA4, CRYBG1, CSNK1G1, CTBP2, CTDSPL, CTNNA1, CTNNB1, CTSB, CTSH, CXXC1, CYP4F11, DAZAP2, DCAF12, DCTN5, DDIT4, DENND2B, DENND2D, DERA, DGKA, DGLUCY, DHRS1, DHX58, DKK3, DLL1, DNAAF9,
DNAJB9, DNMBP, DOK7, DRC11, DSCAM, DSE, DSPP, DTX4, DUOX1, DUSP14, DUSP5, DUSP6, EDAR, EDEM1, EDN1, EEF1A1, EFEMP1, EGFR, EIF3D, EIF3L, EIF4B, EML2, EMP1, ENTPD3, EPHA1,
EPS8L1, ERC1, ERG, ERICH1, ERMP1, ESRP2, ETFA, ETHE1, ETV6, EVC2, EXOC6B, EXT2, EZR, F11R, FAM110C, FAM120B, FAM25G, FAT1, FAT2, FBXL5, FBXO22, FBXO32, FBXW4, FDFT1, FERMT1,
FGF11, FGFBP1, FHIP1A, FKBP5, FLOT2, FLRT2, FMOD, FOLR3, FOSL2, FOXE1, FOXO3, FXYD3, FZD10, FZD7, FZR1, GADD45A, GALC, GALNT14, GANC, GAREM1, GCLC, GJA1, GJB4, GJB5, GLG1,
GLMN, GLRX3, GLUL, GM2A, GMEB1, GNAL, GPR107, GPR137B, GPR87, GPX2, GPX3, GPX7, GRB14, GRHL2, GRHL3, GRID1, GRK3, GSDME, GSN, GSR, HADHB, HAPSTR1, HAS3, HEBP2, HEG1,
HEPHL1, HERPUD1, HES2, HEXB, HFE, HIKESHI, HKDC1, HMCES, HMGCR, HMGCS1, HOMEZ, HOXA1, HOXD10, HOXD9, HPS4, HSPA5, HTR1B, HTR7, IDH1, IFNGR1, IGF1R, IGF2, IGF2BP2, IGFBP7, IGSF3,
IL1B, IL1RAP, IL1RN, IL36R, IL4R, IRF2BP2, IRF6, IRS2, IRX3, IRX5, ITFG1, ITGA5, ITGB4, ITM2B, ITPKC, JUP, KANK1, KARS1, KAZN, KBTBD7, KCNB2, KCNJ15, KCNK6, KCTD11, KDF1,
KDM5D, KDSR, KIAA0040, KIAA0930, KIAA1217, KIF13A, KLF6, KLF7, KLF8, KLK6, KRABD1, KREMEN1, KRT15, KRT16, KRT18, KRT23, KRT31, KRT6A, KRT6B, KRT75, KRT76, KRT8, LAMA1, LAMA4, LAMB3,
LAMC1, LAMC2, LAPTM5, LATS2, LAYN, LDB2, LDLR, LGALS3BP, LGALS9C, LIMK2, LIPE, LIPG, LITAF, LMBRD1, LOC102724428, LOC102724560, LONP1, LONP2, LONRF1, LPCAT2, LPXN, LTBP3, LUZP1, LYN, LZTS1,
MAF, MANSC1, MAOA, MAP10, MAP3K7CL, MAP7, MAPK1, MAPK13, MARF1, MAST4, MCC, MCL1, MCU, MEAK7, MEST, METAP1, METAP2, MFSD2A, MFSD6, MICALL1, MIEF2, MMP14, MOB3A, MOB3B, MPZL2,
MPZL3, MRFAP1, MRGPRX3, MSMO1, MT1E, MTHFR, MTMR9, MTSS1, MVP, MXD1, MXRA5, MYC, MYH10, MYH9, MYL12B, MYO10, MYO18A, MYO1D, MYO1E, MYO5B, N4BP1, NADSYN1, NANOS1, NBR1, NCOA4,
NCSTN, NDFIP2, NDN, NEO1, NHSL1, NIBAN1, NIPAL2, NIPAL3, NIPAL4, NIT1, NKX1-2, NLRP1, NLRP2, NPC2, NPTN, NR0B1, NRG1, NT5E, NTM, NUDT9, NXN, NYNRIN, OAT, OCIAD2, OPTN,
OSTF1, OTUD1, PADI3, PAFAH1B1, PALLD, PALM2AKAP2, PAQR7, PARP6, PARVA, PCDH1, PCDH7, PCYT1B, PDCD1LG2, PDE7A, PDLIM1, PER1, PERP, PHLDA1, PHYHIPL, PIGS, PIGV, PITRM1, PKN1, PKP2, PLAUR,
PLCD4, PLCH2, PLEK2, PLK2, PLK3, PLXDC2, PLXNA2, PNKD, POLH, PPIC, PPL, PPM1J, PPP1R14C, PPP1R1C, PPP1R7, PPP2R2A, PPP3CA, PRDM1, PRG2, PRICKLE2, PRPF38B, PRR5L, PRSS21, PRSS8, PRXL2A,
PSTPIP2, PTAFR, PTGFRN, PTGR1, PTHLH, PTK2B, PTPN14, PTPN18, PTPN3, PTPN9, PTPRE, PTPRG, PXMP4, RAB11A, RAB11FIP1, RAB25, RAB2A, RAB31, RAB38, RAB7A, RAET1E, RAP1GAP2, RAP1GDS1, RAPGEF3, RASSF10,
RBM47, RBMS2, RCBTB2, REEP5, RELL2, RGS12, RHOC, RIMKLB, RNASE7, RNF144B, RNF43, RPL3, RPL5, RPL7A, RPL9, RPS3A, RPS4Y1, RPS6KA2, RRAD, RRAGA, RSPH3, RSU1, RXRA, S100A14, SAA2,
SACK1A, SACK1F, SACK1G, SASH1, SCD, SCNN1A, SDC1, SDC4, SDCBP, SDK2, SEC31A, SEL1L3, SEPTIN8, SERINC5, SERPINB13, SERPINB5, SERPINB8, SERPINE1, SERPINE2, SETBP1, SFT2D1, SGK1, SGSM3, SH2D5, SH3BP1,
SH3PXD2A, SH3TC1, SH3TC2, SHC1, SHROOM2, SHROOM3, SIL1, SINHCAF, SLC12A8, SLC14A1, SLC16A2, SLC16A5, SLC1A3, SLC20A2, SLC2A9, SLC31A2, SLC38A1, SLC38A9, SLC41A3, SLC7A1, SLC9B2, SLCO3A1, SLPI, SMAD1, SMIM3,
SMOC1, SNAI2, SNN, SNX1, SNX33, SNX9, SOAT2, SORL1, SOX7, SPARC, SPATA18, SPINK7, SPINT1, SPINT2, SPRR2A, SPRR2D, SPTLC1, SQLE, SQOR, SRFBP1, SSH1, SSH2, STAM, STAMBP, STAT5A,
STAT5B, STAT6, STK17A, STK24, STOM, STX6, SVIL, SYK, TACSTD2, TAF7, TANC1, TBC1D14, TBC1D2, TBC1D7, TDRD12, TDRP, TENM2, TEP1, TFCP2L1, TFPI2, TGFA, TGFBI, TGFBR1, TGFBR2, TGIF1,
THBD, THSD1, THSD4, TIGD2, TJP2, TLCD3A, TM4SF1, TM7SF3, TMBIM1, TMBIM6, TMCC3, TMEM139, TMEM141, TMEM154, TMEM265, TMEM40, TMEM42, TMEM50A, TNFAIP1, TNFAIP3, TNFRSF10B, TNFRSF10D, TNIP1, TNKS, TNS4,
TOB1, TOB2, TOR1AIP1, TP53, TP53I3, TP53INP1, TP63, TPBG, TPD52L1, TPM1, TPM4, TPT1, TRAF3IP2, TRAF4, TRAK1, TRIM16, TRIM29, TRIM32, TRIP6, TSG101, TSPAN1, TSPAN14, TUBB6, TUSC3, TXN2,
TXNDC17, UBAP1, UBC, UBE2D3, UBE2H, UGT1A6, UQCRC2, USP32, USP48, UTY, VLDLR, VPS35L, VPS53, VSNL1, VWA5A, WDR91, WLS, WNT5B, WSB2, XBP1, XG, XPNPEP1, XPR1, YBX3, YPEL5,
ZC3H12A, ZC3H7B, ZFAND5, ZFAND6, ZFP36L2, ZHX2, ZMYND8, ZNF207, ZNF229, ZNF274, ZNF502
